# CPC006 HA1E 24H-rottlerin ncgc00025228-11-9.68

Organism: Homo sapiens
Source: Enrichr library LINCS L1000 Chem Pert
Set type: genes differentially expressed after treatment with a drug or compound
Resource: https://clue.io/

Up-regulated or higher (104):
- APOE (apolipoprotein E)
- ASGR2 (asialoglycoprotein receptor 2)
- THAP11 (THAP domain containing 11)
- DSE (dermatan sulfate epimerase)
- CA4 (carbonic anhydrase 4)
- CEP250 (centrosomal protein 250)
- RNF34 (ring finger protein 34)
- CDH3 (cadherin 3)
- C5 (complement C5)
- PTK2B (protein tyrosine kinase 2 beta)
- CCL25 (C-C motif chemokine ligand 25)
- AMMECR1 (AMMECR nuclear protein 1)
- ACSF2 (acyl-CoA synthetase family member 2)
- ABCA1 (ATP binding cassette subfamily A member 1)
- DYNC2LI1 (dynein cytoplasmic 2 light intermediate chain 1)
- GCFC2 (GC-rich sequence DNA-binding factor 2)
- STXBP2 (syntaxin binding protein 2)
- C2CD5 (C2 calcium dependent domain containing 5)
- ADH5 (alcohol dehydrogenase 5 (class III), chi polypeptide)
- CBLL1 (Cbl proto-oncogene like 1)
- KAZALD1 (Kazal type serine peptidase inhibitor domain 1)
- HSD17B11 (hydroxysteroid 17-beta dehydrogenase 11)
- SDHAF3 (succinate dehydrogenase complex assembly factor 3)
- ANP32A (acidic nuclear phosphoprotein 32 family member A)
- PTGES (prostaglandin E synthase)
- ENSA (endosulfine alpha)
- CAMSAP2 (calmodulin regulated spectrin associated protein family member 2)
- CDHR1 (cadherin related family member 1)
- DNMT3L (DNA methyltransferase 3 like)
- MAPRE3 (microtubule associated protein RP/EB family member 3)
- RPS6 (ribosomal protein S6)
- SMC1A (structural maintenance of chromosomes 1A)
- CELSR3 (cadherin EGF LAG seven-pass G-type receptor 3)
- MVB12B (multivesicular body subunit 12B)
- CGGBP1 (CGG triplet repeat binding protein 1)
- CYP2J2 (cytochrome P450 family 2 subfamily J member 2)
- ITGA10 (integrin subunit alpha 10)
- COL1A1 (collagen type I alpha 1 chain)
- CYP2W1 (cytochrome P450 family 2 subfamily W member 1)
- FUS (FUS DNA/RNA binding protein)
- PPP2R2D (protein phosphatase 2 regulatory subunit Bdelta)
- RUSF1 (RUS family member 1)
- ADAM10 (ADAM metallopeptidase domain 10)
- UBE2C (ubiquitin conjugating enzyme E2 C)
- BRCA2 (BRCA2 DNA repair associated)
- CPA4 (carboxypeptidase A4)
- DPM2 (dolichyl-phosphate mannosyltransferase subunit 2, regulatory)
- CFH (complement factor H)
- BCKDK (branched chain keto acid dehydrogenase kinase)
- PCGF3 (polycomb group ring finger 3)
- DSC2 (desmocollin 2)
- GRID2 (glutamate ionotropic receptor delta type subunit 2)
- GTSE1 (G2 and S-phase expressed 1)
- DTL (denticleless E3 ubiquitin protein ligase adapter)
- PRPH (peripherin)
- CCDC144A (coiled-coil domain containing 144A)
- CLOCK (clock circadian regulator)
- JAK3 (Janus kinase 3)
- PLS1 (plastin 1)
- ADCYAP1 (adenylate cyclase activating polypeptide 1)
- APEH (acylaminoacyl-peptide hydrolase)
- SYNGR3 (synaptogyrin 3)
- JUN (Jun proto-oncogene, AP-1 transcription factor subunit)
- LILRB3 (leukocyte immunoglobulin like receptor B3)
- CTF1 (cardiotrophin 1)
- ERLIN1 (ER lipid raft associated 1)
- NR0B1 (nuclear receptor subfamily 0 group B member 1)
- CD40 (CD40 molecule)
- ITGBL1 (integrin subunit beta like 1)
- SNCA (synuclein alpha)
- ITSN1 (intersectin 1)
- ITGA8 (integrin subunit alpha 8)
- CHPF (chondroitin polymerizing factor)
- DCAF10 (DDB1 and CUL4 associated factor 10)
- DDX18 (DEAD-box helicase 18)
- UTP25 (UTP25 small subunit processome component)
- ASRGL1 (asparaginase and isoaspartyl peptidase 1)
- ITGA2B (integrin subunit alpha 2b)
- DRD2 (dopamine receptor D2)
- LIMK1 (LIM domain kinase 1)
- GYS1 (glycogen synthase 1)
- AKR1C2 (aldo-keto reductase family 1 member C2)
- IGHM (immunoglobulin heavy constant mu)
- RRP8 (ribosomal RNA processing 8)
- NRG1 (neuregulin 1)
- CSHL1 (chorionic somatomammotropin hormone like 1)
- INVS (inversin)
- PSMB5 (proteasome 20S subunit beta 5)
- EDA (ectodysplasin A)
- IFT81 (intraflagellar transport 81)
- DENND2D (DENN domain containing 2D)
- HSPH1 (heat shock protein family H (Hsp110) member 1)
- CRYGC (crystallin gamma C)
- NR0B2 (nuclear receptor subfamily 0 group B member 2)
- ESR2 (estrogen receptor 2)
- TG (thyroglobulin)
- OXSR1 (oxidative stress responsive kinase 1)
- GOLGB1 (golgin B1)
- DSG1 (desmoglein 1)
- RBM15B (RNA binding motif protein 15B)
- BUB1 (BUB1 mitotic checkpoint serine/threonine kinase)
- DCUN1D4 (defective in cullin neddylation 1 domain containing 4)
- BTF3P11 (basic transcription factor 3 pseudogene 11)
- HDAC6 (histone deacetylase 6)

Down-regulated or lower (151):
ACAA2, ACOX1, ACTR5, ADCK2, ADSL, AICDA, AKT1, ALG6, ALPL, ANXA11, APAF1, APC2, APMAP, ARHGAP26, ARHGDIA, ARHGEF2, ARL4D, ARMC8, ARMH3, ASB1, ASIC2, ATP2C1, ATP5MJ, ATP6V0E1, BABAM2,
BAD, BBIP1, BCLAF1, BTN3A1, C1orf116, C2CD2, CACNB1, CCL18, CCND2, CD28, CD36, CD47, CD7, CD84, CDC14B, CDKL5, CDKN2D, CEP135, CES3, CHD7, CHRNA4, CILP, CIZ1, CMKLR1, CNTLN,
COPE, COPZ1, COPZ2, CORO1A, CPS1, CTAGE11P, CTDSP2, CTSZ, DAXX, DFFB, DICER1, DKK3, DNAJC22, DNASE1L1, DNPH1, DPY19L2P2, DPYD, DRAM1, DRD1, DUSP22, EEF1D, EGFR, EHMT1, ENPP1, EPHA3,
ERAL1, ESRRA, F11R, FDFT1, FGFR1, FTSJ1, GABBR2, GABRG2, GADD45B, GMNN, GNAI3, GOLPH3, GPLD1, GPR88, GRN, GTF2A1, GTSE1, H2BC4, H2BC5, HLA-DRA, HROB, HTT, IDH3G, INKA2, ITIH4,
KIFBP, LAMP5, LHCGR, LYRM1, MAPKAPK2, MIR9-1HG, MYL9, NALF2, NOLC1, NPEPL1, ODAD2, ODR4, OGFRL1, OXCT1, P2RY2, P4HA2, PIGF, POP4, PPIL2, PPP1R14B, PPWD1, PTPN21, PTPRC, PXN, RAC2,
RBCK1, RECK, REEP4, RFNG, RGS2, RPA1, RPN1, RREB1, SATB1, SLC37A4, SLC5A6, SLCO5A1, SOX11, SPAG7, STAT5B, SZRD1, TCP11L1, TMCO1, TMED10, TMEM230, TSKU, TWF2, WASF3, WNT7A, WSB2,
ZNF10
